KMT2E
Homo sapiens, CM4AI KOLF21J CRISPRi Gene Perturbation Atlas, Harmonizome

Up-regulated genes (210):
ABCA6 ACAA1 ACP3 ACSM5 AGBL1 AK7 AKAP7 ALG10B ALPK2 AOAH AOC1 APOL1 AQP5 ASDURF ASPA ATP6V0E1 ATP8B4 BCAS4 C3AR1 C5AR2 C9orf152 CABP4 CACNA2D4 CCDC87 CD19
CEACAM8 CELA3A CELF4 CFAP141 CFAP206 CFAP97D2 CIMAP1D CLEC12A CLRN2 COL6A5 COLEC10 COX7C COXFA4 CPLX3 CRYGN CSNK2A3 DCT DEFB109B DMP1 DMTN EBLN1 EPN3 ETNPPL EYS FAM120C
FAM151A FAM43B FAM47C FAM81B FCMR FITM1 FNDC7 FOXE3 FRG2C FXYD3 G2E3 GALNTL5 GALR2 GARIN6 GLYATL1B GLYATL3 GNA15 GOLGA5 GOLGA8S GPATCH11 GPR55 GPR78 GPRC5A GPRC5D GREP1
GRIN1 GRXCR1 GZMM HAO2 HCRTR1 HHATL HLF HRCT1 HRK HTR3C HTRA4 IGF2 IGFBP7 IYD KCNE1 KCTD5 KLHL4 KLK11 KLK4 LAMB4 LGALS12 LMAN1L LMO4 LOC124903233 LOC124903372
LOXL4 LRRC72 LRRD1 LRRIQ4 LY6G5C MAB21L1 MAP1LC3C MAP3K10 MAP4K1 MAPK11 MED13 MEIS1 MEP1A MGMT MIS18A MLN MMEL1 MOXD1 MPC1L MPIG6B MREG MROH5 MRPL42 MRPL53 MSMP
MTNAP1 MTNR1B NELFB NT5C1A NUP93 NUTM2A OR11G2 OR14A16 OR2D3 OR5A1 OXSM PAK4 PAX6 PCARE PCDH8 PCDHA7 PCDHGA8 PCDHGB3 PERP PGPEP1L PIGZ PINX1 PKD2L1 POT1 PRG3
PRR33 PRR35 PRSS54 PSORS1C1 PTP4A1 RBM24 RBM5 REN RFC2 RGSL1 RIIAD1 RNASE11 RPE65 RPRD1A SALL1 SDSL SI SLC22A9 SLC36A2 SLC6A18 SLC7A9 SLIRP SMG1 SMIM38 SPNS2
SRPK3 SSTR3 STMND1 SUPT20HL1 SYNE3 TACC1 TARP TBC1D3L TBX10 TDO2 TEX35 TGM6 THBD THRA TMEM245 TNS3 TOMM7 TP53AIP1 TPH1 TRIM50 TXNDC8 UBE2U UBXN6 UGT1A8 UMODL1
UNC5D UTS2R VCPIP1 VSIG10L2 VSX2 WFDC11 XPO7 YY1 ZC3H11C ZMYM6
